LJP006 HME1 3H-BMS-345541-10
Homo sapiens, Enrichr library LINCS L1000 Chem Pert

Set type: genes differentially expressed after treatment with a drug or compound
Resource: https://clue.io/

Up-regulated or higher (50):
- ADA2 (adenosine deaminase 2)
- ANXA4 (annexin A4)
- CALR (calreticulin)
- CETN2 (centrin 2)
- CETN3 (centrin 3)
- COCH (cochlin)
- CTSH (cathepsin H)
- EGR1 (early growth response 1)
- FMO2 (flavin containing dimethylaniline monoxygenase 2)
- FOS (Fos proto-oncogene, AP-1 transcription factor subunit)
- FOSB (FosB proto-oncogene, AP-1 transcription factor subunit)
- GABRP (gamma-aminobutyric acid type A receptor subunit pi)
- GALNT7 (polypeptide N-acetylgalactosaminyltransferase 7)
- GLG1 (golgi glycoprotein 1)
- GUSBP3 (GUSB pseudogene 3)
- IDO1 (indoleamine 2,3-dioxygenase 1)
- IER3 (immediate early response 3)
- IGFBP2 (insulin like growth factor binding protein 2)
- IGL (immunoglobulin lambda locus)
- ISYNA1 (inositol-3-phosphate synthase 1)
- ITM2A (integral membrane protein 2A)
- KMO (kynurenine 3-monooxygenase)
- KRT13 (keratin 13)
- KRT4 (keratin 4)
- LAMB2 (laminin subunit beta 2)
- LAPTM4B (lysosomal protein transmembrane 4 beta)
- LTBP3 (latent transforming growth factor beta binding protein 3)
- LYZ (lysozyme)
- MMP9 (matrix metallopeptidase 9)
- NISCH (nischarin)
- NLRP2 (NLR family pyrin domain containing 2)
- NMU (neuromedin U)
- NPR3 (natriuretic peptide receptor 3)
- NPTX2 (neuronal pentraxin 2)
- NQO1 (NAD(P)H quinone dehydrogenase 1)
- NTS (neurotensin)
- PAPSS1 (3'-phosphoadenosine 5'-phosphosulfate synthase 1)
- PDIA4 (protein disulfide isomerase family A member 4)
- PLBD1 (phospholipase B domain containing 1)
- PYCR1 (pyrroline-5-carboxylate reductase 1)
- QPRT (quinolinate phosphoribosyltransferase)
- RAC2 (Rac family small GTPase 2)
- RARRES2 (retinoic acid receptor responder 2)
- RGCC (regulator of cell cycle)
- RRAGD (Ras related GTP binding D)
- SCP2 (sterol carrier protein 2)
- SLCO1B3 (solute carrier organic anion transporter family member 1B3)
- SNX10 (sorting nexin 10)
- STAP1 (signal transducing adaptor family member 1)
- WASF1 (WASP family member 1)

Down-regulated or lower (111):
FOSL1 GLIPR1 MAFF MT1G GPM6B TGFBR3 DUSP7 E2F2 MCL1 XBP1 DDIT4 PPIF CDC25A LPAR1 SERTAD2 RNMT ABL1 MT1H EMP1 IRS2 EIF5 SPP1 SERPINB2 MT1M MYC
SYNJ2 GPRC5A SCGB1D2 FEM1C CAB39 ZFP36L2 RCAN1 TGIF1 WIPF2 SDC4 S100B FZD5 DUSP6 NRIP1 DUSP4 RBM15 PHLDA1 ARID5B KYNU BIRC3 HMOX1 SOX4 NR3C1 ICAM1 ADRB2
ACKR3 CDK17 RELB IL6 MT1F CDC25B MICAL2 FZD7 UGDH BMP2 WEE1 TUFT1 MAT2A FOXO1 PTX3 LDLR SLC30A1 SLC38A1 UPP1 BIRC2 SACS SNAP25 PFKFB3 DNAJB1 ARL4C
HMGA2 CD55 SUV39H1 RPS11 DHRS9 HSPA6 TSC22D2 SLC7A1 NFKB1 SLC38A2 SMAD3 SPOCK1 TCIM TXLNA CHIC2 TIPARP SLC5A3 RRAS2 N4BP2L2 MAFB PPBP RGS2 CADM1 EHD1 CRIP1
TACSTD2 DDX21 DUSP5 NET1 BTG1 SLC20A1 HIVEP2 FHL2 NAMPT PDGFA CEBPB
